# Belumosudil (mesylate)_hTERT-HPNE

Organism: Homo sapiens
Source: Harmonizome dataset Tahoe Therapeutics Tahoe 100M Perturbation Atlas
Set type: drug perturbation
Association: gene-drug perturbation associations by differential expression of gene following drug perturbation
Measurement: gene expression by RNA-seq

Belumosudil (mesylate) perturbation in hTERT-HPNE cell line (Tahoe Therapeutics)

Increased expression (100):
- INHBA (inhibin subunit beta A)
- AKAP12 (A-kinase anchoring protein 12)
- STC1 (stanniocalcin 1)
- HLA-B (major histocompatibility complex, class I, B)
- LIMS1 (LIM zinc finger domain containing 1)
- B2M (beta-2-microglobulin)
- MYO10 (myosin X)
- HMGA2 (high mobility group AT-hook 2)
- COL6A1 (collagen type VI alpha 1 chain)
- ALCAM (activated leukocyte cell adhesion molecule)
- SGIP1 (SH3GL interacting endocytic adaptor 1)
- SPARC (secreted protein acidic and cysteine rich)
- NPTX1 (neuronal pentraxin 1)
- JARID2 (jumonji and AT-rich interaction domain containing 2)
- ITGA2 (integrin subunit alpha 2)
- HLA-A (major histocompatibility complex, class I, A)
- BNIP3L (BCL2 interacting protein 3 like)
- ZSWIM6 (zinc finger SWIM-type containing 6)
- P4HA1 (prolyl 4-hydroxylase subunit alpha 1)
- MT2A (metallothionein 2A)
- HIVEP2 (HIVEP zinc finger 2)
- TM4SF1 (transmembrane 4 L six family member 1)
- P4HB (prolyl 4-hydroxylase subunit beta)
- CXCL8 (C-X-C motif chemokine ligand 8)
- GLIS3 (GLIS family zinc finger 3)
- FMNL2 (formin like 2)
- COL1A2 (collagen type I alpha 2 chain)
- CD44 (CD44 molecule (IN blood group))
- INTS6 (integrator complex subunit 6)
- HSP90B1 (heat shock protein 90 beta family member 1)
- RPS8 (ribosomal protein S8)
- ADM (adrenomedullin)
- HSP90AA1 (heat shock protein 90 alpha family class A member 1)
- RBPJ (recombination signal binding protein for immunoglobulin kappa J region)
- NAV1 (neuron navigator 1)
- EMP1 (epithelial membrane protein 1)
- UBC (ubiquitin C)
- PRKG1 (protein kinase cGMP-dependent 1)
- RPS6 (ribosomal protein S6)
- PLOD2 (procollagen-lysine,2-oxoglutarate 5-dioxygenase 2)
- SLIT2 (slit guidance ligand 2)
- PPP1R15A (protein phosphatase 1 regulatory subunit 15A)
- MED13L (mediator complex subunit 13L)
- PRELID2 (PRELI domain containing 2)
- PRRC2C (proline rich coiled-coil 2C)
- ENO1 (enolase 1)
- TIMP2 (TIMP metallopeptidase inhibitor 2)
- CALR (calreticulin)
- TNFAIP3 (TNF alpha induced protein 3)
- AHNAK (AHNAK nucleoprotein)
- ARHGAP22 (Rho GTPase activating protein 22)
- CEMIP (cell migration inducing hyaluronidase 1)
- SRRM2 (serine/arginine repetitive matrix 2)
- NFKBIA (NFKB inhibitor alpha)
- NOTCH2 (notch receptor 2)
- TANC2 (tetratricopeptide repeat, ankyrin repeat and coiled-coil containing 2)
- IGFBP7 (insulin like growth factor binding protein 7)
- IFIT2 (interferon induced protein with tetratricopeptide repeats 2)
- ABL2 (ABL proto-oncogene 2, non-receptor tyrosine kinase)
- PABPC1 (poly(A) binding protein cytoplasmic 1)
- ANKRD12 (ankyrin repeat domain 12)
- NPM1 (nucleophosmin 1)
- SAMD3 (sterile alpha motif domain containing 3)
- ARIH1 (ariadne RBR E3 ubiquitin protein ligase 1)
- EDIL3 (EGF like and discoidin domains 3)
- TMEM158 (transmembrane protein 158)
- MAGI2 (membrane associated guanylate kinase, WW and PDZ domain containing 2)
- ZC3HAV1 (zinc finger CCCH-type containing, antiviral 1)
- SNX9 (sorting nexin 9)
- PTK2 (protein tyrosine kinase 2)
- MACF1 (microtubule actin crosslinking factor 1)
- GOLGA4 (golgin A4)
- ASAP1 (ArfGAP with SH3 domain, ankyrin repeat and PH domain 1)
- MYCBP2 (MYC binding protein 2)
- GOLGB1 (golgin B1)
- RPL4 (ribosomal protein L4)
- SERPINE2 (serpin family E member 2)
- SAMD4A (sterile alpha motif domain containing 4A)
- ATP1B3 (ATPase Na+/K+ transporting subunit beta 3)
- FNDC3A (fibronectin type III domain containing 3A)
- PITPNC1 (phosphatidylinositol transfer protein cytoplasmic 1)
- OSBPL8 (oxysterol binding protein like 8)
- TFPI2 (tissue factor pathway inhibitor 2)
- PDIA3 (protein disulfide isomerase family A member 3)
- CLMP (CXADR like cell adhesion molecule)
- ADAMTS6 (ADAM metallopeptidase with thrombospondin type 1 motif 6)
- SEC31A (SEC31 homolog A, COPII component)
- DCN (decorin)
- RPS12 (ribosomal protein S12)
- NCKAP5 (NCK associated protein 5)
- KMT2E (lysine methyltransferase 2E (inactive))
- SLC2A1 (solute carrier family 2 member 1)
- DGKI (diacylglycerol kinase iota)
- AGAP1 (ArfGAP with GTPase domain, ankyrin repeat and PH domain 1)
- CRIM1 (cysteine rich transmembrane BMP regulator 1)
- TIMP1 (TIMP metallopeptidase inhibitor 1)
- PDE3A (phosphodiesterase 3A)
- PACS1 (phosphofurin acidic cluster sorting protein 1)
- KTN1 (kinectin 1)
- FOSB (FosB proto-oncogene, AP-1 transcription factor subunit)

Decreased expression (100):
COL6A3, MMP1, HSPA5, FN1, ADGRB3, TMSB10, PDE4D, LOXL2, COL4A2, ELL2, LOC112694756, UACA, ATP13A3, NAMPT, COL1A1, SERPINE1, HIF1A, ADAMTS16, MYH9, ANXA2, SMAD3, PLPP3, ZEB1, ITGA3, RTN4,
MSI2, KLF7, MDM2, SLC6A6, OSMR, PGK1, SOD2, ERRFI1, SEPTIN11, YWHAZ, HNRNPA2B1, VIM, HAS2, CDK17, PTPN12, NT5E, RAPGEF2, PIK3C2A, GAPDH, CHSY1, ACTG1, FNDC3B, CLTC, SMOX, LHFPL2,
HLA-C, XPO1, KDM3A, THBS2, PDE4B, TM9SF3, NDRG1, ARPC2, MMP14, EHD2, RPL35A, RPL38, DUSP10, KCNE4, SYAP1, ZFC3H1, LCORL, WNT5A, OSBPL3, SPRY4, CEP95, GARS1, LGALS1, WIPI1, NLGN1,
ARFGEF2, HSPA8, SEMA4B, PJA2, GREM1, SPTBN1, CAPZA1, ZFAND3, TNPO1, AFAP1, FBXO28, SCD, GRB2, MAP3K5, ARHGAP21, ADAMTS4, SNAI2, EIF4A1, MYL12A, ROBO2, FBXO34, SOCS5, HNRNPH1, ARF4, HNRNPK
